Set: gelsemine-4177
Species: Homo sapiens
Database: Harmonizome dataset CMAP Signatures of Differentially Expressed Genes for Small Molecules
Set type: small molecule perturbation
Association: gene-small molecule associations by differential expression of gene following small molecule perturbation
Measurement: gene expression by microarray

Increased expression (98):
- PRSS12 (serine protease 12)
- MTMR3 (myotubularin related protein 3)
- HOXA6 (homeobox A6)
- TSC22D3 (TSC22 domain family member 3)
- CEP41 (centrosomal protein 41)
- ADAM12 (ADAM metallopeptidase domain 12)
- GPR3 (G protein-coupled receptor 3)
- IGL (immunoglobulin lambda locus)
- OR7A17 (olfactory receptor family 7 subfamily A member 17)
- CYP27A1 (cytochrome P450 family 27 subfamily A member 1)
- CDC14B (cell division cycle 14B)
- SIGLEC7 (sialic acid binding Ig like lectin 7)
- IL1RN (interleukin 1 receptor antagonist)
- GUCY1B1 (guanylate cyclase 1 soluble subunit beta 1)
- RBMS3 (RNA binding motif single stranded interacting protein 3)
- KCNJ9 (potassium inwardly rectifying channel subfamily J member 9)
- CD101 (CD101 molecule)
- KCNS1 (potassium voltage-gated channel modifier subfamily S member 1)
- ARAP1 (ArfGAP with RhoGAP domain, ankyrin repeat and PH domain 1)
- RASGRP2 (RAS guanyl releasing protein 2)
- FGA (fibrinogen alpha chain)
- OR2H2 (olfactory receptor family 2 subfamily H member 2)
- KCNK10 (potassium two pore domain channel subfamily K member 10)
- GAS7 (growth arrest specific 7)
- SEMA5A (semaphorin 5A)
- HNF4A (hepatocyte nuclear factor 4 alpha)
- GRK5 (G protein-coupled receptor kinase 5)
- SLCO4C1 (solute carrier organic anion transporter family member 4C1)
- DNAJC28 (DnaJ heat shock protein family (Hsp40) member C28)
- GBP1 (guanylate binding protein 1)
- S100A8 (S100 calcium binding protein A8)
- DAB2 (DAB adaptor protein 2)
- MEG3 (maternally expressed 3)
- PCNX2 (pecanex 2)
- USF2 (upstream transcription factor 2, c-fos interacting)
- APOBEC1 (apolipoprotein B mRNA editing enzyme catalytic subunit 1)
- LRRFIP1 (LRR binding FLII interacting protein 1)
- FBXO40 (F-box protein 40)
- FSHB (follicle stimulating hormone subunit beta)
- GRIN2A (glutamate ionotropic receptor NMDA type subunit 2A)
- BMP10 (bone morphogenetic protein 10)
- F5 (coagulation factor V)
- GABBR1 (gamma-aminobutyric acid type B receptor subunit 1)
- KIR2DL1 (killer cell immunoglobulin like receptor, two Ig domains and long cytoplasmic tail 1)
- PLEKHG3 (pleckstrin homology and RhoGEF domain containing G3)
- KCNA5 (potassium voltage-gated channel subfamily A member 5)
- SSX3 (SSX family member 3)
- TBCD (tubulin folding cofactor D)
- PRODH2 (proline dehydrogenase 2)
- MCAM (melanoma cell adhesion molecule)
- KRT17 (keratin 17)
- KANK1 (KN motif and ankyrin repeat domains 1)
- THY1 (Thy-1 cell surface antigen)
- IFIT1 (interferon induced protein with tetratricopeptide repeats 1)
- SPON1 (spondin 1)
- SIX3 (SIX homeobox 3)
- CARTPT (CART prepropeptide)
- MBD2 (methyl-CpG binding domain protein 2)
- RNF5 (ring finger protein 5)
- APAF1 (apoptotic peptidase activating factor 1)
- NPTX2 (neuronal pentraxin 2)
- SERHL2 (serine hydrolase like 2)
- ZNF518A (zinc finger protein 518A)
- LOXL2 (lysyl oxidase like 2)
- CDON (cell adhesion associated, oncogene regulated)
- PRPH2 (peripherin 2)
- CRHR2 (corticotropin releasing hormone receptor 2)
- BAZ1B (bromodomain adjacent to zinc finger domain 1B)
- ATP1A3 (ATPase Na+/K+ transporting subunit alpha 3)
- AFF1 (ALF transcription elongation factor 1)
- COL7A1 (collagen type VII alpha 1 chain)
- ELOVL2 (ELOVL fatty acid elongase 2)
- PPIL2 (peptidylprolyl isomerase like 2)
- SLC2A3 (solute carrier family 2 member 3)
- CST2 (cystatin SA)
- SLC1A1 (solute carrier family 1 member 1)
- GLS (glutaminase)
- ACP3 (acid phosphatase 3)
- AQP6 (aquaporin 6)
- ZNF589 (zinc finger protein 589)
- MTCL2 (microtubule crosslinking factor 2)
- KRT38 (keratin 38)
- MID1 (midline 1)
- IRAG2 (inositol 1,4,5-triphosphate receptor associated 2)
- NTNG1 (netrin G1)
- PKNOX2 (PBX/knotted 1 homeobox 2)
- NOS2 (nitric oxide synthase 2)
- PTGDS (prostaglandin D2 synthase)
- TMPRSS11D (transmembrane serine protease 11D)
- POU5F1B (POU class 5 homeobox 1B)
- LBP (lipopolysaccharide binding protein)
- LRRN2 (leucine rich repeat neuronal 2)
- GUCY1A1 (guanylate cyclase 1 soluble subunit alpha 1)
- OR2F1 (olfactory receptor family 2 subfamily F member 1)
- CD6 (CD6 molecule)
- CDKN2A (cyclin dependent kinase inhibitor 2A)
- SLC35G2 (solute carrier family 35 member G2)
- SLC2A1 (solute carrier family 2 member 1)

Decreased expression (100):
ACKR5, ADGRE1, ADGRG2, ADORA3, AMPD1, ARC, ARHGEF1, BMP4, C3AR1, CD8A, CDH18, CDK3, CDK6, CEL, CFHR4, CHKB, CHML, CILP, CLBA1, COPZ2, CRYGC, CTSO, CUL9, CUZD1, CYP4F2,
DEAF1, DNMT3A, DYRK3, FAM131A, FLJ11710, GADD45G, GAMT, GFI1, GNAT2, GNG7, GPR157, GSTP1, GSTT4, HEY2, HOXC8, IGSF6, INKA2, IPPK, IQSEC2, IVL, KIAA0319L, LHX3, LHX6, LOC100287590, LOXL3,
LY6G6C, LY86, MADCAM1, MAP6D1, MC1R, MFGE8, MFSD11, MOB3B, N4BP2L2-IT2, NAA80, NPR3, PCDHA9, PENK, PEX26, PLA2G1B, PPP2R3B, PSG4, PTPRM, REM1, RHBG, RNASEL, RNF32, RPA4, SCN1B, SEMA4A,
SERPINF1, SERPINI1, SKI, SLC66A1, SLCO2A1, SNCAIP, SPINK5, STIM1, SYNC, TAS2R4, TCN1, TEX14, TMCC2, TPSG1, USB1, VIPR1, WDR62, WNT10B, WNT16, ZIM2, ZNF230, ZNF428, ZNF76, ZNF862, ZSWIM1
